Organism: Homo sapiens
Source: Harmonizome dataset LINCS L1000 CMAP Signatures of Differentially Expressed Genes for Small Molecules
Set type: small molecule perturbation
Association: gene-small molecule associations by differential expression of gene following small molecule perturbation
Measurement: gene expression by L1000 assay

Increased expression (136):
1060P11.3 ABAT ADAMTS1 ADM ALOX15B AREG ARPP19 ARPP21 ATF3 ATP1B1 BRD2 BTG2 CCN1 CCN2 CCNL1 CD55 CHI3L1 CHIC2 CKS2 COL11A1 CRABP1 CSRP2 CTSB CTSV CXADR
CXCL8 DDIT3 DKK3 DMTF1 DUSP1 EGR1 EGR3 EIF1 EIF1AX EIF4A1 ELF1 F2RL1 FHL1 FKBP14 FOS FOSB FST GABPB1 GADD45B GLS GSTM3 H1-0 HBEGF HES1 IER2
IER3 IFRD1 IGF2BP2 IGL IL1R1 INHBA ITGBL1 JUN JUNB KDM3A KDM5B KDM6B KLF2 KLF4 KLF6 KLHL24 KLK10 KLK11 KLK5 KTN1 LPIN1 LUM MAFF MAN1A1 MAP1LC3B
MCL1 MIR22HG MPO MT1E NEAT1 NFKBIA NKX2-1 NR4A1 NR4A2 NR4A3 NUP58 NUP98 OGA PCP4 PDGFD PKIG PKN2 PLAGL1 PMAIP1 POLR1C PPP1R15A PRSS21 PTBP2 RGCC RGS16
RGS2 RIOK3 RPL37A RRP12 RUBCNL RYBP SFRP4 SLC25A36 SLC2A3 SMAD3 SMURF2 SPAG9 SRRM2 SRSF10 SRSF7 STOM SWAP70 TAC1 TAF1D TCL1A TFRC THBS2 TIPARP TNFAIP3 TP53BP2
TRA2A TRA2B TSC22D2 WSB1 XIST YBX1 ZBED2 ZEB2 ZFP36 ZFP36L1 ZFP36L2

Decreased expression (99):
ADCY1, ADO, AHNAK2, AKR1B1, AKR1C1, AKR1C2, AKR1C3, ALDH3A1, AMIGO2, ANKRD10, ANXA4, ASF1A, ATMIN, BASP1, BIN1, C3, C6orf62, CA12, CADPS2, CAV2, CBR1, CBR3, CBR4, CCNA2, CCNF,
CFB, COL6A1, CRYBG1, CSTF2T, DAG1, DCLK1, DDIT4, DIXDC1, DKK1, DMD, DUSP4, FANCF, FEM1B, FXYD2, GABRP, GATA3, GPX2, HMGA2, HMGN4, HNRNPA0, HOXB7, HPGD, HS3ST1, HSPA1A, HSPA8,
IDH1, IDO1, INPP1, JADE2, KCTD12, KEAP1, KRT17, LCMT2, LGALS3BP, MAGED1, MARCKS, MTCL1, NCOR2, NPY1R, NRCAM, NRN1, NUP62, PGRMC2, PIR, PLCB3, PODXL, PPP1R3C, PRR7, PSCA, PTER,
PTPRN2, PURA, RAB13, RPS4Y1, RTP4, SCGB2A1, SLC16A3, SLC25A46, SLC6A8, SLC7A11, SNX10, SORBS1, TBC1D16, TBC1D31, TFF1, THAP11, TLCD3A, TNFSF10, TOX3, TRIB2, TRMT1L, TUBB, TUBB2A, WNT5A

Set: BRD-A68930007_-666_A375_6.0_h_10.0_um
